Organism: Homo sapiens
Source: Enrichr library LINCS L1000 Chem Pert
Set type: genes differentially expressed after treatment with a drug or compound
Resource: https://clue.io/

Up-regulated or higher (103):
ABR, ACAA2, ACD, ADCY2, ADH5, AGFG2, AKAP8L, AKR1C2, ALDH1L1, ALDH6A1, ALDH7A1, AP2S1, APBA1, APEH, APOE, ARF6, ARID4B, ARIH1, ASRGL1, ATP2C1, AVIL, C2CD5, C5, CA14, CAB39,
CBLL1, CCDC69, CCL25, CDC14A, CDHR1, CEP76, COQ8A, CPD, CPED1, CREM, CRTC3, CRY2, DBH, DICER1, DNAH9, DNMT3L, DRD2, DYNC2LI1, DYRK2, EDA, EHD3, EIF3A, EPOR, ERLIN1, F7,
FBXL12, FBXO9, FNDC3A, FRMPD1, GATA4, GPR22, GTPBP1, HDC, HEMK1, HNF4A, HNF4G, HSD17B11, HSPH1, IGF1R, IGHM, INO80B, ITGB3, JUN, KIF5C, KRT31, LGALS8, LOX, MAIP1, MELK, NPBWR2,
NR2F6, OSGIN1, OXA1L, PHGDH, PKP3, PLCE1, PLXDC1, PLXNA1, PMP22, PMPCA, PNLIPRP2, PODXL, PRY, PSMD10, PTK2B, RAD50, RARB, RHO, RRP8, SLC19A4P, SORBS3, SPR, ST3GAL6, TJAP1, TRAPPC3,
VWA7, ZNF821, ZNF83

Down-regulated or lower (64):
ABCF3, ABHD2, ACTB, ADO, ADRB3, AICDA, AKR1C1, ALDH1A2, ALDH9A1, ALDOA, ANO2, AOX1, APMAP, ASAP3, ATP8B2, B3GAT3, BCL2L1, BCL6, BRD4, CALU, CCL5, CCT8L2, CCZ1, CLEC1B, CLSTN1,
COPB2, COPE, CTAGE11P, DCAF6, DNPH1, DPP6, DPY19L2P2, DRD3, DYRK1B, EGFR, EHMT1, EPHX2, ETV5, FAM174B, FKBP4, FOS, GATA2, GINS2, GRM1, HK3, HLA-DMA, HLA-DRA, KNOP1, LINC01565, LPGAT1,
NMT1, NOX4, NR2E3, POP4, RPS16, RXYLT1, SKIC2, SPDL1, SUGCT, TIMM9, TMEM230, TWF2, ZNF10, ZSCAN18

Gene list: CPC006 AGS 6H-BRD-K25737009-40.0
